BRD-K51313569_palbociclib_MDAMB231_24_h_1.11_um
Homo sapiens, Harmonizome dataset LINCS L1000 CMAP Signatures of Differentially Expressed Genes for Small Molecules

Set type: small molecule perturbation
Association: gene-small molecule associations by differential expression of gene following small molecule perturbation
Measurement: gene expression by L1000 assay

Increased expression (26):
1060P11.3, ACKR3, AMIGO2, CAP2, CDH2, CXCL8, DNAJC12, FBN2, FKBP1B, FN1, GOLGA8A, GOLGA8B, GSTM3, ITGAV, LAMB2, LDLR, LDOC1, LPCAT1, MAF, MT1X, PALLD, SERPINB6, TFPI2, TGM2, TNS3,
TUBA1A

Decreased expression (151):
CENPU, FZD10, BORA, CENPE, CKS2, PCLAF, RAD51AP1, MCM5, MCM2, CCNB2, OIP5, UBR7, DNAJC9, NSD2, NEK2, MCM6, CKAP2, MYBL2, KIF15, HJURP, GTSE1, FEN1, TPX2, FANCI, DEPDC1,
TMPO, ASF1B, PLK4, CENPM, UBE2S, GRIA2, VRK1, PCNA, CCNF, CENPA, UBE2C, LAMP5, KNTC1, TTK, MELK, KIF23, RFC4, EZH2, SHCBP1, NEIL3, CKS1B, BRCA1, RRM2, TMSB15A, PSRC1,
MCM3, MCM7, DSCC1, ZWINT, KIF18B, CBX5, DUT, NEB, RBBP8, MCM10, ADD3, CDC7, MKI67, CDKN1A, GINS1, USP1, SCGB2A2, LMNB1, RNASEH2A, DHFR, KRT23, CDK1, RACGAP1, FOXM1, STMN1,
DLGAP5, E2F8, PRG2, MALL, POLE2, PRIM1, ECM1, FBXO5, MCM4, AURKA, KIFC1, DONSON, NUSAP1, CEP55, KIF4A, GMNN, TMEM97, SPDL1, CCNE2, TK1, GINS2, ATAD2, HMGB1, NDC80, CCNB1,
MAD2L1, CDKN3, CENPN, PBK, CDCA8, YKT6, PRC1, AURKB, DTL, KIF20A, H2AX, TOP2A, DBF4, CDC20, PTTG1, RRM1, HMGB2, CCNA2, CARHSP1, KIF11, NCAPG, NCAPH, SPC25, TRIP13, CDC6,
SMC4, HMMR, EXO1, H2AZ1, PLK1, MYBL1, BIRC5, ELF5, CHEK1, APOBEC3B, ANP32E, HSPA2, CDC45, CDCA3, AUTS2, SPAG5, NCAPG2, NELL2, RFC3, DNA2, BUB1, TACC3, SPRR3, CENPF, ASPM,
SMC2
